CTNNBIP1
Homo sapiens, CM4AI KOLF21J CRISPRi Gene Perturbation Atlas, Harmonizome

Up-regulated genes (242):
EPHA3, EMC8, ZFTRAF1, CHRNA6, PRF1, PRDM12, RPS28, LITAF, OTC, SPEF1, ARL8A, NQO2, F11, LBX2, IL17D, HKDC1, VEZT, OR51M1, KIF19, TAS2R4, FAM153A, TTC24, RIPPLY2, HLA-DRA, JAKMIP1,
GSTP1, ATP5MC3, DNAH10, NEK3, OR6S1, NELL1, TENT5C, PLXNB3, ALDH3B2, SPNS3, H2AC11, DRC7, RTN4RL1, SLCO1B1, NOX1, TMEM271, NXPH3, C17orf107, RIMBP3C, SP9, FADS6, CPM, SLC17A6, OR2AT4, LMOD2,
RNF180, SP5, HNF1A, DDX4, SALL3, ONECUT3, SARNP, GNAT3, VAT1L, TEX26, CSH2, LRFN5, IGIP, NAT1, BCL10, ATF4, GJB5, TARBP2, ASPA, KCNJ9, DDX43, OPN5, UCP1, TMF1, PKHD1,
OR14A2, PDGFA, ATP6V1C1, CYP2C19, SERPINB9, NRIP2, VSIR, CFAP206, GRIN3A, MYF5, NDUFAB1, MAEA, PNLDC1, FUBP1, SYNE3, TUBB2A, SLC24A5, ITK, EIF5A2, TNFSF13, ELOC, TAL1, OR52H1, H2AJ, OR52P1,
ATOH1, PENK, MYBPHL, SH2D1B, CELF3, ADH6, SERPINB8, FAM177B, GATA3, APH1A, GBX2, SYT1, DIPK1C, GJA5, AWAT1, CPA2, NUP58, FKBPL, CPB1, PCDHGA3, SLC11A1, TGM1, EIF3CL, C15orf62, CYP3A43,
WDPCP, CNGB1, NPY2R, NPFFR1, ANAPC11, USH1G, NAA20, ZNF467, GUCY1A1, SPAAR, COL3A1, PRSS38, ATP13A5, BCCIP, ZSWIM7, SMPX, CALCB, LTB, KIAA1755, APOL3, OR52K1, FMR1NB, SLC39A8, CCR6, MEIOSIN,
CXCL13, APOH, HOXB1, CSNK1G2, MED26, ARMC5, CORO6, PCDHB1, GOLGA8K, EIF4A1, H3-5, PRAP1, MYLK2, POLR2J2, PNLIPRP2, LURAP1, HAMP, ZAR1, ACCSL, PLXNA1, C8orf48, DCAF12L2, HBA1, BTNL3, PAGE4,
SYCP2, SLC25A15, PGC, FAM120A, DKK1, LOC114841035, ZNF284, PAX2, SPTSSA, MMP28, GUCY2F, SBK3, NGB, THSD8, OPN1SW, ZNF641, GRXCR1, PRDM16, DMRT3, POU3F2, IMPDH1, FXYD3, MEOX1, TPPP2, TRIM74,
SPATA31H1, CIMAP1D, ENTHD1, SMC5, LRG1, LZIC, GNLY, ARHGAP36, LY6K, CYP2A13, PSMD4, DPF1, CEACAM16, NOTUM, GJB4, YIPF1, LMNTD1, FOXP3, SOX14, PLA2G2C, ZSWIM2, KHDC3L, VCF2, SLC2A12, KCNE2,
SPINK4, SERPINB7, HHEX, TDRD6, RAMP1, ZNF280D, CHID1, SEMA6A, MRPL28, GHRH, TNFRSF19, MRC1, TNFSF15, ANXA10, SH2D4B, NKX2-6, OPALIN
